Organism: Homo sapiens
Source: ChEA3 benchmark signatures
Content: genes that go up after a single transcription factor is knocked out, knocked down or overexpressed (GEO study)

Genes (281):
TMEM140, SELENOW, HES5, ZYX, N4BP2L2, MTLN, UCK2, FDXACB1, QTRT1, NCOR2, SYNJ2, LDAF1, IRX1, ISG15, MAP1LC3A, PEX19, PTGES2, ZNF148, NOP14, NDUFB2, CCDC167, RAPGEF1, DNASE2, RAB9A, GRHPR,
PTP4A3, EMD, NECAP1, S100A11, DUSP3, CSK, TNFRSF11B, TOR3A, ARHGEF18, ZNF74, CD79B, PNPLA6, GPRC5C, CLEC16A, PDCL3, GSDMA, MSX1, DYNLT1, CDC42EP4, PLA2G4C, GUCY1A1, IFI6, RASSF4, CYB5R3, BRI3,
RIPK2, CD9, MKNK2, SMIM19, PCCA, EBI3, RHBDD2, TBC1D17, GBP4, MARCKSL1, SP2, CCDC106, TIMMDC1, IFNGR2, CYSTM1, S100A6, CARM1, BCL11A, PLEK, NAT14, RUFY3, DUSP1, NDE1, CCM2, ATOX1,
PIGS, ATP1A3, CAVIN2, AFG3L2, TMOD1, HTRA2, FTH1P3, OAS1, LAMP3, CD82, GCDH, HTATIP2, RYK, SLC33A2, PLIN2, SRSF3, SNX8, PNKD, LCNL1, CTSH, SIPA1, TRPV2, ACKR3, IL10RA, CLCN7,
INF2, COG2, ERGIC1, SOX9, TSEN2, GPAT3, RFLNB, IL2RB, HLA-G, TSPAN18, PRICKLE1, ENPP2, NUDT14, RNF40, DICER1, BPHL, MYO1B, LGALS8, TNFRSF4, CCDC28B, TSEN15, CXCL9, DAZAP2, GPR137B, DBNDD1,
CHMP4A, RGL4, UBE2K, LMNA, FBXO6, GATAD2A, ZC3H12A, CERKL, EPDR1, TGFB1I1, CRYBG1, PLGRKT, TYMP, ZMYM1, PTMS, GSTT1, HINT3, AUTS2, IRF2BP1, UCK1, CTSS, CD86, PITPNM1, CXCL10, BMF,
PUF60, PRMT1, MT1A, CSRNP1, TNFRSF9, BAZ2B, GRINA, NAPRT, IFNA2, RAB3IP, RCN2, USB1, NFKBIZ, SERPINA1, ERICH3, FSCN1, MNS1, BATF, YPEL5, GNPDA1, PIK3CD, ARMC9, SCRIB, BATF3, PRRT3,
PEA15, IL13RA1, RHOG, LRSAM1, PI15, NUB1, PLEKHG7, PRRX1, LHX2, RRAGC, GALC, UPP1, GNPAT, PSMG3, NUTF2, TYK2, CCDC92, OASL, GUCY1B1, HELZ2, SIRPA, IFI44L, NECAP2, SLC12A9, CCR7,
SATL1, BLVRA, SNX11, ERH, SIK3, NIBAN1, MAL, CALML4, MT1F, TRIP10, ATXN2L, KIF1B, NEURL2, B3GAT3, S100A4, CNN3, STRN4, TDRD7, DTX3L, COMT, RNF115, TNIP1, HIF1A, MCU, LDLR,
ISCU, CCL22, SCRN1, F12, IRF5, ASB3, GALNT11, ILK, SLC35A4, MGLL, IL4I1, PRKCD, ITGA1, CD55, NR4A2, RBL2, BCL2L13, MVP, ENPP5, SLC2A6, MEGF8, PON2, PRKAR2A, GBP1, TFEB,
SLC25A12, NFKBIE, PIGX, ATP6V0D1, NRP1, UNC119, PRELID3B, BBX, PPP2R5A, ICOS, NECAB1, UNC13D, MMP7, RBM38, GPR65, PPIC, SPTBN1, CHI3L2, TSPAN33, RPS6KA2, EMP3, TNFAIP3, IFI27, CXCL8, RBPMS2,
CSTB, GABARAPL2, GAP43, ICAM1, TRAPPC4, PARP12

Experiment: ZHX2 KD HUMAN GSE50588 CREEDSID GENE 2814 UP
